Organism: Homo sapiens
Source: Enrichr library LINCS L1000 Chem Pert
Set type: genes differentially expressed after treatment with a drug or compound
Resource: https://clue.io/

Up-regulated or higher (107):
- ADCK2 (aarF domain containing kinase 2)
- AKAP1 (A-kinase anchoring protein 1)
- ALAD (aminolevulinate dehydratase)
- AP1S1 (adaptor related protein complex 1 subunit sigma 1)
- AP1S2 (adaptor related protein complex 1 subunit sigma 2)
- APIP (APAF1 interacting protein)
- APLNR (apelin receptor)
- APOE (apolipoprotein E)
- AQP4 (aquaporin 4)
- ARF3 (ARF GTPase 3)
- ARFIP2 (ARF interacting protein 2)
- ARG2 (arginase 2)
- ARHGAP28 (Rho GTPase activating protein 28)
- ARID4B (AT-rich interaction domain 4B)
- ASB8 (ankyrin repeat and SOCS box containing 8)
- ASS1 (argininosuccinate synthase 1)
- BAX (BCL2 associated X, apoptosis regulator)
- BRCA2 (BRCA2 DNA repair associated)
- C6orf120 (chromosome 6 open reading frame 120)
- CA12 (carbonic anhydrase 12)
- CARMIL1 (capping protein regulator and myosin 1 linker 1)
- CCDC144A (coiled-coil domain containing 144A)
- CCNA1 (cyclin A1)
- CCNA2 (cyclin A2)
- CD164 (CD164 molecule)
- CD1B (CD1b molecule)
- CD2AP (CD2 associated protein)
- CD8B (CD8 subunit beta)
- CDK1 (cyclin dependent kinase 1)
- CHD5 (chromodomain helicase DNA binding protein 5)
- COL18A1 (collagen type XVIII alpha 1 chain)
- COL1A1 (collagen type I alpha 1 chain)
- COPS7B (COP9 signalosome subunit 7B)
- COPZ2 (coat protein complex I subunit zeta 2)
- CPOX (coproporphyrinogen oxidase)
- CRYGB (crystallin gamma B)
- CRYGC (crystallin gamma C)
- CTNNA1 (catenin alpha 1)
- CXXC1 (CXXC finger protein 1)
- DDX3Y (DEAD-box helicase 3 Y-linked)
- DNAH3 (dynein axonemal heavy chain 3)
- DR1 (down-regulator of transcription 1)
- DSG2 (desmoglein 2)
- DUSP1 (dual specificity phosphatase 1)
- EDA (ectodysplasin A)
- EIF2B3 (eukaryotic translation initiation factor 2B subunit gamma)
- EPCAM (epithelial cell adhesion molecule)
- ESRRA (estrogen related receptor alpha)
- FAM117A (family with sequence similarity 117 member A)
- FAM182B (family with sequence similarity 182 member B)
- FOSL2 (FOS like 2, AP-1 transcription factor subunit)
- FOXJ3 (forkhead box J3)
- GADD45A (growth arrest and DNA damage inducible alpha)
- GJB5 (gap junction protein beta 5)
- GNAQ (G protein subunit alpha q)
- GUCY1B1 (guanylate cyclase 1 soluble subunit beta 1)
- GUCY1B2 (guanylate cyclase 1 soluble subunit beta 2 (pseudogene))
- HADHA (hydroxyacyl-CoA dehydrogenase trifunctional multienzyme complex subunit alpha)
- HERC6 (HECT and RLD domain containing E3 ubiquitin protein ligase family member 6)
- IL13RA1 (interleukin 13 receptor subunit alpha 1)
- IL22RA1 (interleukin 22 receptor subunit alpha 1)
- INE1 (inactivation escape 1)
- IRS1 (insulin receptor substrate 1)
- ISOC1 (isochorismatase domain containing 1)
- ITGA10 (integrin subunit alpha 10)
- ITSN1 (intersectin 1)
- KLHL20 (kelch like family member 20)
- MAP3K4 (mitogen-activated protein kinase kinase kinase 4)
- MICALL1 (MICAL like 1)
- MIF (macrophage migration inhibitory factor)
- MIR9-1HG (MIR9-1 host gene)
- MLLT11 (MLLT11 transcription factor 7 cofactor)
- NOTCH1 (notch receptor 1)
- NPTN (neuroplastin)
- NPTX1 (neuronal pentraxin 1)
- NRG1 (neuregulin 1)
- NUFIP1 (nuclear FMR1 interacting protein 1)
- P2RY2 (purinergic receptor P2Y2)
- PLS1 (plastin 1)
- PLXNA1 (plexin A1)
- POLR1HASP (POLR1H antisense, pseudogene)
- PPIG (peptidylprolyl isomerase G)
- PPIL2 (peptidylprolyl isomerase like 2)
- PRKCQ (protein kinase C theta)
- PROS1 (protein S)
- PSMD9 (proteasome 26S subunit, non-ATPase 9)
- REX1BD (required for excision 1-B domain containing)
- SACM1L (SAC1 like phosphatidylinositide phosphatase)
- SORBS1 (sorbin and SH3 domain containing 1)
- STK10 (serine/threonine kinase 10)
- TAF7L (TATA-box binding protein associated factor 7 like)
- TNK2 (tyrosine kinase non receptor 2)
- USP22 (ubiquitin specific peptidase 22)
- XRCC4 (X-ray repair cross complementing 4)
- ZNF839 (zinc finger protein 839)
- ZNF84 (zinc finger protein 84)
- ZNF93 (zinc finger protein 93)
- ZNHIT1 (zinc finger HIT-type containing 1)
- ZNRF4 (zinc and ring finger 4)
- ZP2 (zona pellucida glycoprotein 2)
- ZPBP (zona pellucida binding protein)
- ZRSR2 (zinc finger CCCH-type, RNA binding motif and serine/arginine rich 2)
- ZSCAN12 (zinc finger and SCAN domain containing 12)
- ZSCAN16 (zinc finger and SCAN domain containing 16)
- ZYX (zyxin)
- ZZEF1 (zinc finger ZZ-type and EF-hand domain containing 1)
- ZZZ3 (zinc finger ZZ-type containing 3)

Down-regulated or lower (90):
- ADSL (adenylosuccinate lyase)
- AHNAK (AHNAK nucleoprotein)
- AQP9 (aquaporin 9)
- ARL4C (ARF like GTPase 4C)
- ASGR1 (asialoglycoprotein receptor 1)
- ASMT (acetylserotonin O-methyltransferase)
- ATP5MG (ATP synthase membrane subunit g)
- AURKA (aurora kinase A)
- B3GALT1 (beta-1,3-galactosyltransferase 1)
- BLMH (bleomycin hydrolase)
- BLOC1S1 (biogenesis of lysosomal organelles complex 1 subunit 1)
- BMAL1 (basic helix-loop-helix ARNT like 1)
- C11ORF48
- CALY (calcyon neuron specific vesicular protein)
- CD28 (CD28 molecule)
- CDHR1 (cadherin related family member 1)
- CHD3 (chromodomain helicase DNA binding protein 3)
- CHL1 (cell adhesion molecule L1 like)
- CISD1 (CDGSH iron sulfur domain 1)
- CLDN7 (claudin 7)
- COL8A1 (collagen type VIII alpha 1 chain)
- CRYZ (crystallin zeta)
- DAXX (death domain associated protein)
- DHRS2 (dehydrogenase/reductase 2)
- DNAAF2 (dynein axonemal assembly factor 2)
- DNAH17 (dynein axonemal heavy chain 17)
- DNAJC4 (DnaJ heat shock protein family (Hsp40) member C4)
- DNM2 (dynamin 2)
- DOCK6 (dedicator of cytokinesis 6)
- DPYD (dihydropyrimidine dehydrogenase)
- DSCC1 (DNA replication and sister chromatid cohesion 1)
- DTX3 (deltex E3 ubiquitin ligase 3)
- DUSP4 (dual specificity phosphatase 4)
- EIF1AX (eukaryotic translation initiation factor 1A X-linked)
- ELP1 (elongator acetyltransferase complex subunit 1)
- ERAP1 (endoplasmic reticulum aminopeptidase 1)
- ERLIN1 (ER lipid raft associated 1)
- EVX1 (even-skipped homeobox 1)
- FERMT2 (FERM domain containing kindlin 2)
- FGA (fibrinogen alpha chain)
- FMO2 (flavin containing dimethylaniline monoxygenase 2)
- GABRB3 (gamma-aminobutyric acid type A receptor subunit beta3)
- GABRR2 (gamma-aminobutyric acid type A receptor subunit rho2)
- GATA3 (GATA binding protein 3)
- GET1 (guided entry of tail-anchored proteins factor 1)
- GLI3 (GLI family zinc finger 3)
- GNG11 (G protein subunit gamma 11)
- GOSR2 (golgi SNAP receptor complex member 2)
- HESX1 (HESX homeobox 1)
- HHEX (hematopoietically expressed homeobox)
- HINT1 (histidine triad nucleotide binding protein 1)
- HLA-DMA (major histocompatibility complex, class II, DM alpha)
- ID2 (inhibitor of DNA binding 2)
- JMJD6 (jumonji domain containing 6, arginine demethylase and lysine hydroxylase)
- KCND3 (potassium voltage-gated channel subfamily D member 3)
- KXD1 (KxDL motif containing 1)
- LAMB4 (laminin subunit beta 4)
- LYRM1 (LYR motif containing 1)
- MAP4K5 (mitogen-activated protein kinase kinase kinase kinase 5)
- MOG (myelin oligodendrocyte glycoprotein)
- NOC2L (NOC2 like nucleolar associated transcriptional repressor)
- OGT (O-linked N-acetylglucosamine (GlcNAc) transferase)
- PCLAF (PCNA clamp associated factor)
- PGRMC1 (progesterone receptor membrane component 1)
- PRR15L (proline rich 15 like)
- PRR5 (proline rich 5)
- PSMC6 (proteasome 26S subunit, ATPase 6)
- PTK2B (protein tyrosine kinase 2 beta)
- PTPRF (protein tyrosine phosphatase receptor type F)
- PUS7L (pseudouridine synthase 7 like)
- RAD50 (RAD50 double strand break repair protein)
- RB1 (RB transcriptional corepressor 1)
- RFC2 (replication factor C subunit 2)
- RFX5 (regulatory factor X5)
- RUVBL1 (RuvB like AAA ATPase 1)
- SH3BP5 (SH3 domain binding protein 5)
- SNHG20 (small nucleolar RNA host gene 20)
- SNTB2 (syntrophin beta 2)
- SPR (sepiapterin reductase)
- TBC1D1 (TBC1 domain family member 1)
- TBC1D31 (TBC1 domain family member 31)
- TRMT5 (tRNA methyltransferase 5)
- UQCRC2 (ubiquinol-cytochrome c reductase core protein 2)
- WDR83OS (WD repeat domain 83 opposite strand)
- ZSCAN5A (zinc finger and SCAN domain containing 5A)
- ZSWIM1 (zinc finger SWIM-type containing 1)
- ZWILCH (zwilch kinetochore protein)
- ZWINT (ZW10 interacting kinetochore protein)
- ZXDB (zinc finger X-linked duplicated B)
- ZXDC (ZXD family zinc finger C)

Set: CPC006 SKLU1 6H-hdac6 inhibitor isox-10.0
